Almonertinib (hydrochloride)_NCI-H1573
Homo sapiens, Harmonizome dataset Tahoe Therapeutics Tahoe 100M Perturbation Atlas

Almonertinib (hydrochloride) perturbation in NCI-H1573 cell line (Tahoe Therapeutics)

Set type: drug perturbation
Association: gene-drug perturbation associations by differential expression of gene following drug perturbation
Measurement: gene expression by RNA-seq

Increased expression (100):
- CYP24A1 (cytochrome P450 family 24 subfamily A member 1)
- MT2A (metallothionein 2A)
- NSUN6 (NOP2/Sun RNA methyltransferase 6)
- GPRC5A (G protein-coupled receptor class C group 5 member A)
- RPS12 (ribosomal protein S12)
- TPT1 (tumor protein, translationally-controlled 1)
- RPS3 (ribosomal protein S3)
- NDRG1 (N-myc downstream regulated 1)
- SEC61G (SEC61 translocon subunit gamma)
- SEMA3C (semaphorin 3C)
- RPL35A (ribosomal protein L35a)
- FTL (ferritin light chain)
- ELF3 (E74 like ETS transcription factor 3)
- RPL37A (ribosomal protein L37a)
- CEACAM5 (CEA cell adhesion molecule 5)
- S100P (S100 calcium binding protein P)
- FTH1 (ferritin heavy chain 1)
- ATP2B1 (ATPase plasma membrane Ca2+ transporting 1)
- NFKBIA (NFKB inhibitor alpha)
- EFNA5 (ephrin A5)
- MKNK2 (MAPK interacting serine/threonine kinase 2)
- AREG (amphiregulin)
- PITPNC1 (phosphatidylinositol transfer protein cytoplasmic 1)
- B2M (beta-2-microglobulin)
- CTNNB1 (catenin beta 1)
- MCL1 (MCL1 apoptosis regulator, BCL2 family member)
- WSB1 (WD repeat and SOCS box containing 1)
- PLAUR (plasminogen activator, urokinase receptor)
- MT1X (metallothionein 1X)
- YBX3 (Y-box binding protein 3)
- SLTM (SAFB like transcription modulator)
- RPS19 (ribosomal protein S19)
- RPL36 (ribosomal protein L36)
- DCUN1D3 (defective in cullin neddylation 1 domain containing 3)
- ST14 (ST14 transmembrane serine protease matriptase)
- CIB1 (calcium and integrin binding 1)
- CLDN4 (claudin 4)
- RABGEF1 (RAB guanine nucleotide exchange factor 1)
- SIK3 (SIK family kinase 3)
- RPS8 (ribosomal protein S8)
- RPL31 (ribosomal protein L31)
- ELL2 (elongation factor for RNA polymerase II 2)
- ZSWIM6 (zinc finger SWIM-type containing 6)
- NR4A2 (nuclear receptor subfamily 4 group A member 2)
- RPS27 (ribosomal protein S27)
- RPS17 (ribosomal protein S17)
- VIM (vimentin)
- RPL17-C18orf32 (RPL17-C18orf32 readthrough)
- KCNK1 (potassium two pore domain channel subfamily K member 1)
- IFI6 (interferon alpha inducible protein 6)
- RHOV (ras homolog family member V)
- RPS27A (ribosomal protein S27a)
- MYO1E (myosin IE)
- DSCAM (DS cell adhesion molecule)
- ANGPTL4 (angiopoietin like 4)
- NR4A3 (nuclear receptor subfamily 4 group A member 3)
- IGFBP3 (insulin like growth factor binding protein 3)
- VMP1 (vacuole membrane protein 1)
- LIPH (lipase H)
- RPL28 (ribosomal protein L28)
- ADGRF1 (adhesion G protein-coupled receptor F1)
- SRSF5 (serine and arginine rich splicing factor 5)
- UQCRB (ubiquinol-cytochrome c reductase binding protein)
- RPL23 (ribosomal protein L23)
- DUSP5 (dual specificity phosphatase 5)
- EGR1 (early growth response 1)
- BMP6 (bone morphogenetic protein 6)
- ITGA2 (integrin subunit alpha 2)
- CTNND1 (catenin delta 1)
- IFI44L (interferon induced protein 44 like)
- ID1 (inhibitor of DNA binding 1)
- IRS2 (insulin receptor substrate 2)
- RPS2 (ribosomal protein S2)
- JMJD1C (jumonji domain containing 1C)
- HIVEP2 (HIVEP zinc finger 2)
- RPLP1 (ribosomal protein lateral stalk subunit P1)
- CEMIP (cell migration inducing hyaluronidase 1)
- FOSL1 (FOS like 1, AP-1 transcription factor subunit)
- GAREM1 (GRB2 associated regulator of MAPK1 subtype 1)
- RPL12 (ribosomal protein L12)
- HNRNPH1 (heterogeneous nuclear ribonucleoprotein H1)
- RPLP2 (ribosomal protein lateral stalk subunit P2)
- NR3C1 (nuclear receptor subfamily 3 group C member 1)
- FZR1 (fizzy and cell division cycle 20 related 1)
- MSN (moesin)
- HLA-A (major histocompatibility complex, class I, A)
- ATF4 (activating transcription factor 4)
- ARGLU1 (arginine and glutamate rich 1)
- RPS7 (ribosomal protein S7)
- BCL9L (BCL9 like)
- ATP11A (ATPase phospholipid transporting 11A)
- FRY (FRY microtubule binding protein)
- ITGB5 (integrin subunit beta 5)
- ATP5F1E (ATP synthase F1 subunit epsilon)
- RPS13 (ribosomal protein S13)
- NPC1 (NPC intracellular cholesterol transporter 1)
- FAAH2 (fatty acid amide hydrolase 2)
- KYNU (kynureninase)
- SFPQ (splicing factor proline and glutamine rich)
- DOCK5 (dedicator of cytokinesis 5)

Decreased expression (100):
EGFR, GAPDH, HSP90B1, CEACAM6, CAV1, PTPRM, ERO1A, TXNRD1, S100A10, ACTG1, HSPA5, ANXA2, PKM, AHNAK, HDLBP, CANX, CCND1, KRT7, H1-0, ASPH, PABPC1, BZW1, THSD4, DSPP, SCEL,
HERC4, KRT18, TES, TMSB10, YWHAZ, LAMC2, MYL12A, USP34, PDE4D, PPFIA1, SEC31A, GCLC, ENO1, LDHA, PDIA3, SLC7A11, CXCL8, ZC3H11A, PPIB, GSK3B, KRT8, INTS6, AKR1C1, ERRFI1, PTGS2,
CTNNA1, ASH1L, PPP6R3, SHANK2, RAB1A, AGR2, ANKRD17, DLG1, DNAJC3, TAS2R14, ARFGEF2, FAM13A, SIPA1L1, PHLDA1, YWHAB, MYOF, KDM3A, MON2, PGK1, BIRC3, PARP14, TPD52, MAP3K20, GNAS, GOLGB1,
PTMA, MYO1D, RAB7A, IQGAP1, BIRC6, NPAS2, TBC1D8, KCNMA1, ABLIM1, SPIRE1, SUCO, DYNC1H1, TAOK1, FNIP1, N4BP2, PDE8A, GRAMD1B, MORF4L2, PDIA6, HSP90AA1, RIMS2, FUS, ARF1, UBC, EMP1
